Organism: Homo sapiens
Source: Enrichr library L1000 Kinase and GPCR Perturbations
Set type: genes differentially expressed after knockdown, knockout, mutation or overexpression of the named gene
Resource: https://clue.io/

Up-regulated or higher (300):
NDUFAF7, BTC, SOX17, SLC26A3, FGF2, PURG, ASB4, NUDT13, CD19, TBX19, HNRNPC, DUX4L8, MAPRE3, GPR6, IRX5, TBC1D13, LIMD2, ADGB, RPS6, WIPI1, MMACHC, ZNF208, MMD, FRMPD4, ANXA10,
RPL24, HTR7P1, OR2H2, C1orf54, GRIK3, RPL38, S1PR5, CYP2C8, CHMP5, CTAGE11P, PRR3, RAB33A, TBC1D1, TMEM177, GPR85, TRPC3, PNO1, NHERF4, MYO15A, RPS6KA6, GABRA6, CNOT4, GPR162, SMG7-AS1, SPAG8,
F11, HP, CAT, CAMTA2, SPATA6L, REN, DRC11, GNAO1, TEX12, TRIB3, CPLX2, SLC35F5, TDRD3, RPE, COL19A1, PELP1, RBM12B-AS1, ZBED4, ADAM18, DLGAP2, SLC52A1, PRKD1, RXRG, BBS10, CALM2,
TBC1D16, MAGIX, LEPROTL1, PTTG2, IFT25, ACBD3, SH3BGR, GRIA3, FTO, BPY2, RPA4, ITIH2, CDADC1, HEXA-AS1, HIC2, ANP32CP, IRF2BP1, PNLIPRP2, GLP2R, AKAP3, GUCA1A, LECT2, NOVA1, ATP1A3, NAP1L2,
ANAPC2, PTENP1, RIBC2, LILRB3, MGMT, TLE2, CFHR4, TEFM, RNF32, ALDOC, RSF1, COPS5, IFT122, H2AC15, SLC19A3, PRRX2, FOLR3, NDST4, GALR1, ZNF471, LOC100287483, PEX5L, GEMIN8, IL12B, ZNF493,
DKFZP547G183, RS1, MLNR, KLHL29, TNP2, THNSL1, SASH3, PPY2P, GABRB3, RPL7A, COLQ, MYO1F, DLEC1, ZFPL1, TBX6, H1-5, H6PD, MTRF1L, WSCD2, RIT2, C1orf50, LAMA1, LY6G6E, C5AR2, BTF3,
DRD1, FAM224A, BCL2L2, OSGIN2, TTPA, SEC14L3, ZXDB, OR3A1, CPSF1, KNG1, GPR32, C8A, FSTL4, KIR3DL1, VSX1, PREX2, PSG3, CSNK1D, LRRC19, UNC13A, FOLR2, ATP8B3, PCYT1B, MRPL41, ARHGAP12,
SLC9A1, RNF170, PSG6, BCO1, ANKRD34C, SGTA, ZNF287, BLZF1, KIAA0319, PLCXD1, PRMT8, SNX5, HOXA6, GFRA1, CNKSR2, MAX, PCDH11Y, PJA1, KDM8, ETV6, ASMT, NSUN7, CENPO, DIRAS2, IFT20,
ADCY9, DRD4, DYNC2I1, RPL7, ZNF362, CD248, CPS1-IT1, QTGAL, BDH1, SNX15, GRM7, GSTM2, H2BC3, ZNF214, ERC2-IT1, DYM, IL17B, TGFB2, NDUFA5, HSD17B2, FYN, TRPC5, MYH1, RAP1GAP, SLC18A3,
SEC14L4, UBQLN4, SPA17, DOC2A, PNMT, CHAT, SFRP5, CFAP43, TSPAN2, TXNIP, NRSN2, SIRT5, APBB1IP, CDKL1, KLF17P1, ST3GAL1, DDX4, SYN3, RNF115, SPICE1, APIP, FAM117A, ADRA1B, NPHP1, SOX1,
MIR600HG, IDUA, RPS2P45, SLC6A16, CRELD1, PCDH11X, ELF3, COPE, SNX16, PPIAL4A, MAP1S, HAX1, TLX1, OR7C1, HOXB8, POU1F1, MTG1, S1PR4, BET1, YIPF4, HRH4, OR2J3, H4C13, PSPH, SLC6A9,
HDC, CLCA4, KCNA2, MED25, FOXK2, VPS33A, NME8, TRAK2, SYNM, CNGB3, RMND5B, HPR, ACTMAP, SCNN1A, NCOA1, ALOX15, SCIN, CACNA1E, CFHR5, BNIP1, VHL, PRPS1L1, MAP1A, PLAAT2, LCOR

Down-regulated or lower (300):
ABCB9, ABLIM3, ACOX3, ADAMTSL4, AFF2, AFG2B, AGPAT3, ALMS1, ANKFY1, ANKLE2, ANTXR1, APEX2, APTX, AQP2, ARMC8, ARMC9, ASTE1, BCL11B, BICDL1, BLMH, BMP1, BRD7, BTK, C1orf159, C1orf35,
C3orf36, CABP5, CACNA1S, CAPN2, CBFB, CCSER2, CCZ1B, CD180, CD33, CD44, CDCP1, CDSN, CELSR3, CENPE, CEP250, CEP72, CEPT1, CFAP70, CHAF1B, CHRM4, CIC, CIZ1, CMPK1, CNNM3, CNTLN,
COA4, COL7A1, COX16, CSNK1G1, CST8, CTSL, CYTH1, DBN1, DCHS2, DCTPP1, DDX51, DENND6B, DHX34, DIP2A, DNAJC16, DNAJC9, DNASE1L1, DVL3, ECEL1, EDAR, EDN2, EFEMP2, EIF4G2, EIF5B, ELK4,
EML2, ENG, ETV5, EXOG, EXOSC2, EXTL3, EYA3, EZH1, F12, FAM162A, FAM168A, FAM168B, FAM66D, FAN1, FANCC, FEN1, FEZ2, FHOD1, FZR1, G6PD, GABRA3, GABRG2, GAMT, GBA1LP, GINS3,
GNG4, GOLGA4, GOLGA8B, GOSR2, GPN1, GPR20, GPR75, GRK2, GRM1, GSTCD, GTF2F1, GTF3C2, H2BC8, HECA, HIPK1, HIVEP3, HMGA1, HOXA11, HOXB6, HYDIN, HYI, IFNA6, IFNA7, IGFBP7, IHH,
IL16, INTS14, IPO4, ITGB5, KANK2, KARS1, KCNAB3, KCNK10, KIR3DX1, KLF5, KLHL27, KLHL28, KRT31, KRT33B, LEF1, LFNG, LINC01711, LINC03124, LMO1, LOC157562, LOC254896, LOC441601, LOC647070, LOC730227, LTN1,
MACROH2A1, MANBA, MARCKSL1, MATN1, MBOAT7, MEIS1, MEX3D, MGAT5, MON2, MPHOSPH10, MRTO4, MSI1, MTMR3, MTNR1B, MUC1, MUS81, MYC, MYO7A, NAA35, NBR1, NDRG3, NFATC2IP, NFX1, NKX3-1, NLE1,
NLRP1, NOC2L, NOL9, NOS3, NOTCH2, NPTXR, NPY4R, NT5DC2, NUP107, NUP42, OR12D2, OR6A2, OSBPL10, OSM, OVGP1, PACS2, PCBP3, PCSK5, PCYOX1, PDCD11, PDE11A, PEX16, PHLDA2, PIK3C3, PKD2L1,
PKP3, PLA2G2E, PLAUR, PLCB2, PLCG1, POGLUT1, POLDIP3, POM121, PRDM5, PRKD2, PRR34, PRSS21, PSMC1, PSMC3IP, R3HDM1, RAD51B, RBL2, RBM15B, RBM4B, RERE, RFC5, RGS12, ROS1, RPL10, RPL28,
RPS28, RRM1, RRM2, RTCB, RTEL1, RTL10, RYK, S100A13, SCLY, SCNN1G, SEC24C, SETD4, SH3BP1, SH3TC2, SLC24A1, SLC25A12, SLC5A5, SLC66A3, SLC68A1, SLC9A7, SMG6, SMURF1, SMYD5, SNRNP70, SPHK1,
SPIB, SPTLC2, SSX3, STAT2, STOML2, STRA6, SUZ12, SYNJ2, SZT2, TACC1, TAF1C, TCL1A, TELO2, TEX261, TGFB1, TGFBRAP1, THAP10, THOC5, TIE1, TIMCC, TMEM120B, TMEM151B, TOR1A, TP53AIP1, TPM1,
TPSG1, TRAM2, TRAP1, TRAPPC14, TRIM25, TRIM33, TRIM48, TRMT61A, TROAP, TWF2, TYMS, UBOX5, UPF1, VIPR2, VN1R1, WDR44, WDR45B, ZBTB14, ZCCHC14, ZDHHC6, ZNF124, ZNF142, ZNF408, ZNF432, ZWINT

Gene set: LPHN1 knockdown 96h A549
